Organism: Homo sapiens
Source: Enrichr library LINCS L1000 Chem Pert
Set type: genes differentially expressed after treatment with a drug or compound
Resource: https://clue.io/

Up-regulated or higher (61):
ASIC2 LMO4 ITGA8 ACSBG1 NSUN5P1 ELAVL2 HEBP1 HTR3A ARL4A ABLIM1 NSUN5 GZMK CMAS IDH2 GNL3L NOP14-AS1 SUGCT DDIT4 NR3C2 CFLAR ATP2C1 DGCR6L C6orf62 ABCA5 NR3C1
PSMD4 ELOVL6 CCDC177 ZNF821 RBFOX1 APBB2 CDC14B FOXI1 HLTF FAM163A CALCB PSMB10 CEP43 NCK2 AKT3 APOE GULP1 ENC1 SH3BP5 FXR1 BHMT ACSF2 DDB2 ALDH3A2 CEP83
AFF1 NR1H2 PPIL2 STXBP1 CNOT4 HLF PRDM16 ALMS1 AKR1C3 DRD1 EPRS1

Down-regulated or lower (32):
AASS, ACSL5, ADAMTS7, ANKLE2, ANKRD12, APLNR, APOA1, BEX4, BRD3OS, CALU, CCL13, CCND3, CDC45, CHPT1, DHRS7, DNMT1, EED, GPR137, IER3IP1, IL17RC, KIF14, KLHL9, MYDGF, NPAS1, NR2E3,
PGAM1, PTMA, PVR, SATB1, SFRP1, STMN1, TEAD3

Set: CPC007 A549 24H-BRD-K22546959-10.0
